# Epirubicin (hydrochloride)_COLO 205

Organism: Homo sapiens
Source: Harmonizome dataset Tahoe Therapeutics Tahoe 100M Perturbation Atlas
Set type: drug perturbation
Association: gene-drug perturbation associations by differential expression of gene following drug perturbation
Measurement: gene expression by RNA-seq

Epirubicin (hydrochloride) perturbation in COLO 205 cell line (Tahoe Therapeutics)

Increased expression (100):
RNF213, PARP14, VCL, ZMYM2, RAD51B, SAMD12, CPNE4, STAT1, NCKAP5, IFNGR1, POLR2A, ARL15, LPP, DGKH, CTNNA1, EXOC4, PAN3, USP49, ENOX1, SMAD3, B4GALT5, SERINC5, TSHZ2, DST, IMMP2L,
ARL6IP1, RABGAP1L, OAS3, PRKCE, BICRAL, WNK1, ANKRD10, BBX, BCAS3, SPIDR, OARD1, PTGR1, MUC13, SMYD3, SPATS2L, ITGA2, NFE2L1, ADAM10, SOS1, TXNRD1, ADAR, PSPC1, FAF1, TBC1D5, SCAPER,
VTI1A, HDAC4, NR6A1, ARHGEF7, ARHGEF12, IFIT3, PRELID2, VPS53, ZDHHC20, TRAPPC9, DDX60, GRHL2, PFKFB3, ETV6, PLSCR2, ABCA1, ITFG1, PTK2, SERPINA2, DDX60L, MAGI3, NCOA2, PIAS1, DDX5, PHF3,
PRRC2B, DISC1, CDC42SE2, TENT5A, GPATCH8, AKR1C2, LCORL, FRMD5, TBC1D4, AGAP1, RAD50, RPL7L1, STK24, CENPP, DIAPH3, BMPR2, ADAMTS17, EGLN3, CLEC16A, PUM1, UBR2, PTPRK, MYCBP2, NAV1, SIPA1L1

Decreased expression (100):
HSP90B1, B2M, LMO7, P4HB, EGR1, GAPDH, MBNL2, FOS, SPTBN1, EZR, GFPT1, NDRG1, HSPA5, SCD, SQSTM1, FNDC3B, DNAJC3, MORF4L2, PDIA3, MYO1E, ERO1A, ANXA2, CYP3A5, INTS6, RAB7A,
SEC31A, DNAJC15, TPT1, CALR, COG6, TRIM2, LOC102724023, MACC1, JUN, HMGCS1, GMDS, TXNIP, HM13, EPS8, SPDYA, AKAP9, UFM1, RRBP1, IRF1, P4HA1, RHOBTB3, UGDH, RAB1A, RBCK1, SREBF2,
ATP1B1, FNDC3A, COPA, SEC24A, EIF2AK3, ARHGEF38, TSC22D2, BAIAP2L1, SPAG9, GOLGB1, ACBD3, ZMYND8, UBC, NEDD9, HDLBP, ITGA6, FOSB, TNFRSF10B, ITPKC, ADIPOR2, BTBD9, WDR45B, GOLGA2, TSC22D1, TMC5,
DSCAM, EPSTI1, TTC3, ARF4, ZFP36L1, AGR2, CALU, SEC24D, HLA-B, ERN1, YWHAZ, ANXA1, EIF1, PERP, MT2A, KMT2E, ATP2C2, PKM, LRRFIP1, COPB2, TMEM263, ARIH1, CXCL8, FTL, CDHR2
